Gene list: Zolmitriptan
Species: Homo sapiens
Database: Enrichr library LINCS L1000 Chem Pert Consensus Sigs
Set type: genes differentially expressed after treatment with a drug or compound
Resource: https://maayanlab.cloud/sigcom-lincs/#/Download

Up-regulated or higher (249):
ACAA1 ADGRG6 ADIRF ADO AFF1 AGRN AKAP7 ALOX5 ANP32A ANXA1 ANXA10 ANXA11 AP1S1 APOH AQP3 ARHGAP29 ARHGDIB ARPC5L ARSJ ATP9A AZU1 BAD BANF1 BICC1 BID
BPIFA1 BRD3OS C7 CCNF CD302 CDC42 CDH6 CENPN CFD CFH CFI CLDN10 CLEC11A CLEC2B CLIC1 COL21A1 COL4A5 CP CRISP3 CTSC CX3CR1 CXCL1 CXCL6 CYBA CYP3A5
DAPK1 DEFB1 DOCK4 DOK5 DPYD DYNLT1 ELANE ELF3 EML1 EPHA3 ESR1 EXT1 F2RL1 F3 F5 FABP5 FAM13B FASTKD5 FBXO9 FGF13 FIS1 FLOT2 FLRT3 FOXC1 FPGS
FTO FUT8 GALNT14 GALNT3 GATA2 GNAI1 GNAS GNG11 GNPTAB GOLM1 GPM6B GRWD1 GUCY1A1 GULP1 HAL HGF HMGN3 HSPA14 HSPB8 ID1 IFI16 IFI27 IFI44 IFI44L IFIT1
IGF2BP3 IKZF1 IL6ST IL7R IRX5 ISG15 ISL1 JPT1 KAZN KBTBD11 KCNJ16 KCTD12 KRT13 LACTB2 LAMB1 LAPTM4B LCMT2 LCN2 LEPROT LGR4 LPAR1 LPCAT1 LRRFIP1 LTBP1 LUM
LY6E LYPD1 MBP MECOM MEIS2 MFAP4 MINK1 MNAT1 MSLN MT1E MT1F MT1M MUC16 MUC5AC MXRA5 MYD88 MYRF NLGN1 NME5 NPAS2 NPY NR2F2 NRP1 NUTF2 ORM1
OXTR PCNA PDE3B PHACTR2 PIK3R1 PLAC8 PLEKHA5 PLK1 PLK2 PLLP PPP1R1A PPP2R3A PPP2R5E PRDX2 PRKCA PRNP PRRG1 PSCA PTGES PXMP2 RAB5C RAB5IF RALB RAP2B RBL2
RBM4 RELN RGL1 RGS4 RGS5 RIN2 RNASE3 RNASET2 RNF167 RXYLT1 S100A11 SASH1 SCAND1 SF3B3 SFPQ SFRP1 SGK1 SHCBP1 SHMT1 SLC24A3 SLC35F2 SLC3A1 SLC44A4 SLPI SMAD6
SMARCA2 SMS SNX11 SOAT1 SPRR3 SRM SST STXBP2 SUB1 SYNGR2 TACSTD2 TAX1BP3 TCN1 TENT5A TFPI TFPI2 TGFBR3 TGM2 THAP11 TLR4 TM4SF1 TMBIM4 TMEM164 TMEM47 TNFRSF11B
TNFSF10 TRIM14 TSPAN1 TSPO TXLNA TXNDC9 TYMS ULK2 UNC119B UPK1B USP22 VAMP8 VNN1 VPS28 WFDC2 WWC1 WWTR1 XPNPEP1 ZC3HAV1 ZEB2 ZNF148 ZNF268 ZNF468 ZNF512B

Down-regulated or lower (246):
ABCB6, ABLIM1, ACAA2, ACKR3, ACO2, ACOT13, ACSL5, ACTA1, ACTC1, ADAM19, ALCAM, AMIGO2, ANXA6, APOD, AQP8, AREG, ARHGAP32, ARL4A, ATF3, ATP6V1D, AVL9, BEX1, CA12, CA4, CADM1,
CALML5, CBLB, CCN2, CCNB1IP1, CCNG2, CD200, CD36, CD52, CD69, CD8A, CD9, CDC20, CDH1, CDH17, CDHR1, CEACAM1, CELSR1, CHI3L1, CHN2, CHST15, CHST2, CIAO3, CLCA1, CLCA4, CLCN3,
CLDN8, CLIC2, CLTC, COL10A1, COL11A1, COL7A1, COMP, COXFA4L2, CST1, CXCL3, CXCL9, CYP51A1, DACT1, DCUN1D4, DDIT4, DEFA5, DEPP1, DHCR7, DNAJB9, DOCK9, DSP, DUSP1, DUSP5, EFNA1, EFNB2,
EGLN3, EIF1AY, EIF2D, ELOVL5, ENO2, EPHB2, EXPH5, FABP4, FABP7, FADS2, FADS3, FAM117A, FASN, FGF9, FKBP1B, FZD5, G6PD, GAL, GANAB, GCLM, GDF15, GGH, GJA1, GPX2, GSAP,
GUCA2A, HBP1, HILPDA, HLA-DOB, HLA-DQA1, HMGCR, HMGCS1, HMOX1, HOPX, HPGD, HSD11B1, HSD11B2, HSPA13, HTATIP2, INHBA, INHBB, INSIG1, ITGA5, ITGA6, JUND, KANK1, KCNN4, KDM5D, KLF6, KRT20,
LBH, LCK, LEF1, LETMD1, LGR5, LIPG, LMO3, LPL, LRP4, LRRC15, MAST2, MB, MCOLN1, MEP1A, MFGE8, MFHAS1, MICAL3, MMP12, MMP19, MMP9, MPHOSPH8, MS4A12, MSMO1, MTUS1, MUC2,
MXI1, MYCL, MYH3, MYO1D, NBAS, NEDD9, NES, NOP53, NOTCH1, NOTCH3, NPR2, NPR3, NRCAM, NRIP1, NRN1, NUDT11, NUPR1, PACSIN2, PAN2, PCCA, PCK1, PCK2, PDE4DIP, PDK4, PHLDA2,
PIP, PLA2G2A, PLD3, PLPP3, POSTN, PPFIA4, PRKCH, PRKCQ, PRR5L, PUF60, REXO2, RGCC, RGS16, RHOB, RNASE1, RNF43, RPS4Y1, RUBCNL, S100A14, SATB2, SC5D, SCD, SCGB1D2, SCGB2A2, SCN3A,
SERPINF1, SERPINI1, SFRP4, SLC16A1, SLC25A6, SLC26A2, SLC26A3, SLC2A1, SLC38A1, SLC39A6, SLC3A2, SLC6A8, SLC7A11, SLC7A5, SOX9, SPARCL1, SQLE, SQSTM1, SRD5A1, STAP1, SUGCT, TCTA, TFF3, THY1, TKT,
TMEM106B, TMEM135, TMEM158, TNIP1, TPP1, TPST2, TRAF5, TRIB3, TSC22D1, TSC22D3, TSPAN5, TSPAN7, TUBB2A, UCHL1, VAMP1, VDR, VEGFA, VIM, VWA8, ZG16, ZNF589
